Organism: Homo sapiens
Source: Harmonizome dataset CM4AI KOLF21J CRISPRi Gene Perturbation Atlas
Set type: gene perturbation
Association: gene-gene perturbation associations by differential expression of gene A following perturbation of gene B
Measurement: gene expression by RNA-seq

Increased expression (276):
LURAP1L, OR10A4, SGPP2, GJB4, RSPO3, SLC30A2, OPRL1, NEU4, C19orf67, FBXO2, GIMAP4, LYNX1, CXCL1, OSGIN1, SERPINE1, CD96, SELPLG, SPOCK2, MAP3K7CL, FGD2, CHRND, SCN2B, SPINK1, HCRTR1, NXPH3,
ZEB2, ZFP57, TRPV2, ABCG5, GPD1, CACNG3, NLRP6, AOC1, MYOZ2, OXER1, LANCL3, GPRC5D, MMP12, ANGPTL7, ANXA8, SPDYE2B, R3HDML, DHRS9, PTGER1, F2, PRSS36, NEUROG3, NPIPA3, B3GNT9, ATOH8,
PRDM12, VCX, CSNK2A3, MAS1, KCNU1, ADAM20, AGTR1, DAAM2-AS1, TRPC7, RD3, PDF, RSPH4A, TMEM40, ASB4, RASD1, IMPG2, ARL14EPL, PCDHGC5, GDF6, GPR84, GPR35, AANAT, ANKRD42-DT, H4C12, H4C14,
LY6L, UBE2L5, TENT5D, CFAP97D1, CCDC187, HTD2, GGTA1, IRAG2, ROPN1L, LRRC72, SHC4, DMP1, OASL, FOXD1, RAB44, PTTG2, ERAS, FPR2, HBA2, MEP1B, P2RY8, SIX6, TMEM212, MAP1LC3C, ZBTB16,
OR2D3, FMR1NB, IL1R2, C7, C7orf57, EXOC3L4, SLC45A2, TPTE, HAPLN2, OR2A12, ZIC4, CBLN3, CD6, AMDHD1, INCA1, TAAR1, SPEF1, PRR35, ARMCX5-GPRASP2, TEX11, PRDM9, THBD, CHI3L2, DLX1, DLX5,
AKR1B15, CLRN1, TMEM31, OTOP3, OTOP2, FNDC1, LRRC43, KCNK4, TSNAXIP1, TEX19, CT55, OR56A3, CDHR4, TRIM55, MAB21L1, GOLGA6D, CALHM1, HPX, CLEC4G, CDH19, ENTPD8, AQP4, C11orf91, BCO1, LCNL1,
NXNL1, LCT, CERKL, EFCAB9, HCRT, LMOD3, TAF7L, DNAH12, ADGRF4, SLC25A34, GOLGA8R, PDK4, CHRM4, CCDC177, MLC1, RERGL, OR14A16, WNT4, MSLN, TEX36, ADRA1B, FOXS1, BPIFC, CHRM1, CNR2,
POU3F2, RSPH9, DMTN, PRSS50, LPAR5, NKX6-2, STMND1, MYLK2, SP140L, SEL1L2, IL12A, PSG2, SUN3, SYT15B, ART3, MYL5, KLHL10, CFAP57, WWC3, ACSM6, TMSB4X, C19orf85, EPOR, SLC25A23, DNAJB5,
FLNB, ACTR3C, SELENOV, USP27X, ZNF763, SLC11A2, NEK3, TTI2, RALY, STAM, GPATCH4, BICDL1, CD59, MYL6B, LIMD1, YY2, BOLL, PACRG, KCNH4, ACADL, NBPF8, KIN, MGAT5B, GRK5, RASL11B,
SPTBN4, FGF16, CYB5R5, SLC25A5, DMKN, MED26, SNRPB, UNC80, SLC16A5, ERICH5, CLIC1, RNFT2, PGGHG, IL1RAP, POLR2D, LYSET, IFNAR1, LAMC1, BRMS1, HELZ, EFCAB10, SPTSSA, UQCRH, EEF1A1, KCNQ2,
ASAP2, KCTD1, LRP5, MRPS18C, RIF1, NBPF9, TMEM205, CFL1, CASP2, POLR3GL, WDR53, CNN1, FUOM, MORN1, RPLP1, HCFC2, VIL1, PSMD12, VASP, TIMM9, KIAA0232, IPMK, AP1M2, HASPIN, IQCK,
NAE1

Decreased expression (115):
- ZNF823 (zinc finger protein 823)
- SPATA20 (spermatogenesis associated 20)
- KCNK13 (potassium two pore domain channel subfamily K member 13)
- PEX16 (peroxisomal biogenesis factor 16)
- KCNH1 (potassium voltage-gated channel subfamily H member 1)
- CDH26 (cadherin 26)
- RAPSN (receptor associated protein of the synapse)
- CCDC158 (coiled-coil domain containing 158)
- GNA15 (G protein subunit alpha 15)
- KCNJ8 (potassium inwardly rectifying channel subfamily J member 8)
- PSTPIP1 (proline-serine-threonine phosphatase interacting protein 1)
- PCDHGB7 (protocadherin gamma subfamily B, 7)
- ADAMTS4 (ADAM metallopeptidase with thrombospondin type 1 motif 4)
- CCDC38 (coiled-coil domain containing 38)
- P2RX7 (purinergic receptor P2X 7)
- SMYD1 (SET and MYND domain containing 1)
- RORC (RAR related orphan receptor C)
- ADAMTS18 (ADAM metallopeptidase with thrombospondin type 1 motif 18)
- ASCL3 (achaete-scute family bHLH transcription factor 3)
- KCTD4 (potassium channel tetramerization domain containing 4)
- TNMD (tenomodulin)
- MEIOB (meiosis specific with OB-fold)
- ZDHHC11B (zDHHC palmitoyltransferase 11B (putative))
- IL4I1 (interleukin 4 induced 1)
- RAG1 (recombination activating 1)
- CD70 (CD70 molecule)
- IGSF22 (immunoglobulin superfamily member 22)
- IDI2 (isopentenyl-diphosphate delta isomerase 2)
- KASH5 (KASH domain containing 5)
- CFAP141 (cilia and flagella associated protein 141)
- CFAP299 (cilia and flagella associated protein 299)
- ADAP1 (ArfGAP with dual PH domains 1)
- HLA-DMB (major histocompatibility complex, class II, DM beta)
- TNFRSF19 (TNF receptor superfamily member 19)
- CFAP144 (cilia and flagella associated protein 144)
- SPMIP11 (sperm microtubule inner protein 11)
- HMGCLL1 (3-hydroxy-3-methylglutaryl-CoA lyase like 1)
- HTR1B (5-hydroxytryptamine receptor 1B)
- SYNE1 (spectrin repeat containing nuclear envelope protein 1)
- DNM3 (dynamin 3)
- LOC124902694 (uncharacterized LOC124902694)
- SSR1 (signal sequence receptor subunit 1)
- SULT4A1 (sulfotransferase family 4A member 1)
- GHR (growth hormone receptor)
- PIP4K2A (phosphatidylinositol-5-phosphate 4-kinase type 2 alpha)
- MDH1B (malate dehydrogenase 1B)
- SNX13 (sorting nexin 13)
- SYP (synaptophysin)
- CEP19 (centrosomal protein 19)
- DCHS1 (dachsous cadherin-related 1)
- RASIP1 (Ras interacting protein 1)
- BNIP2 (BCL2 interacting protein 2)
- PPM1L (protein phosphatase, Mg2+/Mn2+ dependent 1L)
- CDH2 (cadherin 2)
- DPCD (deleted in primary ciliary dyskinesia homolog (mouse))
- HMCN1 (hemicentin 1)
- SLC25A24 (solute carrier family 25 member 24)
- AGO2 (argonaute RISC catalytic component 2)
- SMPDL3B (sphingomyelin phosphodiesterase acid like 3B)
- ZEB1 (zinc finger E-box binding homeobox 1)
- CHP2 (calcineurin like EF-hand protein 2)
- HAX1 (HCLS1 associated protein X-1)
- MRPL14 (mitochondrial ribosomal protein L14)
- ATP8B4 (ATPase phospholipid transporting 8B4 (putative))
- TMEM250 (transmembrane protein 250)
- SHOC1 (shortage in chiasmata 1)
- DTNA (dystrobrevin alpha)
- PWWP3B (PWWP domain containing 3B)
- PTAFR (platelet activating factor receptor)
- TRIM58 (tripartite motif containing 58)
- GAB2 (GRB2 associated binding protein 2)
- SPRY2 (sprouty RTK signaling antagonist 2)
- ST8SIA2 (ST8 alpha-N-acetyl-neuraminide alpha-2,8-sialyltransferase 2)
- SMAD9 (SMAD family member 9)
- AQP5 (aquaporin 5)
- RPS6KC1 (ribosomal protein S6 kinase C1)
- POLR3A (RNA polymerase III subunit A)
- CDNF (cerebral dopamine neurotrophic factor)
- NKAPD1 (NKAP domain containing 1)
- FZD9 (frizzled class receptor 9)
- TFAP2E (transcription factor AP-2 epsilon)
- SLC38A5 (solute carrier family 38 member 5)
- SCARF1 (scavenger receptor class F member 1)
- CCDC62 (coiled-coil domain containing 62)
- TMEM102 (transmembrane protein 102)
- PRC1 (protein regulator of cytokinesis 1)
- UBE2D4 (ubiquitin conjugating enzyme E2 D4)
- ARPC5L (actin related protein 2/3 complex subunit 5 like)
- DPH6 (diphthamine biosynthesis 6)
- PRDM10 (PR/SET domain 10)
- RPAP2 (RNA polymerase II associated protein 2)
- SYT7 (synaptotagmin 7)
- ZMIZ1 (zinc finger MIZ-type containing 1)
- PKNOX1 (PBX/knotted 1 homeobox 1)
- ZFPM2 (zinc finger protein, FOG family member 2)
- KCMF1 (potassium channel modulatory factor 1)
- ARL16 (ARF like GTPase 16)
- ODAD4 (outer dynein arm docking complex subunit 4)
- PPP4R2 (protein phosphatase 4 regulatory subunit 2)
- CIDEB (cell death inducing DFFA like effector b)
- DKKL1 (dickkopf like acrosomal protein 1)
- GOLGA8B (golgin A8 family member B)
- KDM3B (lysine demethylase 3B)
- NPIPB12 (nuclear pore complex interacting protein family member B12)
- CDCA8 (cell division cycle associated 8)
- SOCS3 (suppressor of cytokine signaling 3)
- ZC3H10 (zinc finger CCCH-type containing 10)
- APBA1 (amyloid beta precursor protein binding family A member 1)
- HEBP2 (heme binding protein 2)
- VEPH1 (ventricular zone expressed PH domain containing 1)
- NDFIP1 (Nedd4 family interacting protein 1)
- LHX4 (LIM homeobox 4)
- SLK (STE20 like kinase)
- ESYT1 (extended synaptotagmin 1)
- PPARD (peroxisome proliferator activated receptor delta)

Set: ZNF263
zinc finger protein 263.  (NCBI Entrez Gene Database, 10127)
